Organism: Homo sapiens
Source: Harmonizome dataset LINCS L1000 CMAP CRISPR Knockout Consensus Signatures
Set type: gene perturbation
Association: gene-gene associations by differential expression of gene A following perturbation of gene B
Measurement: gene expression by L1000 assay

Increased expression (250):
ADGRL2, PEG10, CD320, GATM, LSM5, RNASE1, AGPAT5, PCCB, MGP, TRIO, LRIG1, GNAS, SOX11, CHI3L1, PLSCR4, SLIT2, TSPYL5, GOLM1, UBR7, IQGAP2, SC5D, CDH2, KIF14, CHD7, ADGRF5,
POLE2, SPRY1, CHD9, FUT8, PANK3, CD164, SPRY2, KTN1, SFRP1, CEP55, ACSL3, SLC26A2, MCOLN1, PHACTR2, CD163, MS4A4A, CITED1, RERE, CPB1, ANPEP, GLS, PNMA2, GNA11, KIF5B, MACF1,
DDAH1, MERTK, IDI1, GAB2, ZBTB18, SUB1, ADGRL3, MCFD2, TGFBR2, PDGFC, EML4, CTSG, SGPP1, PTGER4, VSIG4, RPS6KA2, ABAT, SCARB2, CNN3, FASTKD3, MAOA, MSL2, ANK2, XYLT1, MGAT2,
PDGFD, EIF4G1, FZD6, C1QB, PRC1, MEN1, MATN2, GPC3, KANK2, TBC1D9, NECTIN3, ZBTB16, MYH11, ACSL1, RGS5, SOCS5, PDZD2, CXCL14, CCL4, REG3A, NOVA1, MSANTD2, ALDH1A1, STK39, ZNF423,
CAPN6, LGR5, FNDC3A, TIMM9, ENOPH1, MECOM, B3GNT2, ZMIZ1, RAB23, UTRN, NAA40, CHSY1, TASOR2, MFAP5, PCDH17, DNMT1, PMS1, GOLGA8A, THBS4, NNT, CDK19, AP5M1, ZEB1, MYO5C, GCA,
TXNDC9, ABCB1, KLHL23, NACC2, STAG1, HACD3, WWTR1, ZNF22, AUTS2, REV1, TGFBR3, MAPK9, SPARCL1, NETO2, SLC46A3, CBX5, KIF20A, ERG, SPDL1, SYNM, CCP110, SLC7A8, RNPS1, ADAM9, F13A1,
SLC16A1, GNG12, ELOVL5, C3AR1, ATAD2, ZWILCH, PDE8A, MPPED2, PAXIP1, ANKRD17, SOS2, ARMC8, BUB1, ARHGAP29, SEPTIN10, TMEM106C, THSD7A, PCP4, AGAP1, TCERG1, FBN2, RAB11FIP2, AVL9, NES, SAP30,
NIBAN1, ICE1, TMCC1, DLG1, XIC, REV3L, HMGCS1, SPTBN1, CLIC5, DPYD, ASPM, EFNB2, PGAP1, OLFM4, RPRD2, HERC2, NAV2, HAT1, SAFB2, NBPF10, VEGFD, CASD1, OXTR, ARAP3, PTN,
SNX7, ICMT, TENT4A, SF3A2, PER3, PHYH, DUT, AKAP12, GRAMD1B, NOTCH2, SYT11, TEX30, ANKRD10, OIP5, FAM110B, ELN, NFATC3, PLN, CXCL6, NFASC, NCKAP1, RTN3, SNAPC1, SNX4, SOAT1,
TAGLN, CCL2, RUFY3, ABHD3, COBLL1, GSTA4, CAPN7, NCAPD3, CDKN3, SELENOP, DNMBP, DDR2, PMP22, HMGN3, TLK2, SPTAN1, SKP2, ARHGEF12, ELP1, SMC1A, TIMP3, TGOLN2, APIP, PCDH9, LMAN1

Decreased expression (250):
CSTA, EIF5A, MX1, RPS4Y1, AMIGO2, IRF7, BAMBI, IFITM1, PSAP, EEF1A2, MSMB, GRB7, KRT19, ATF4, COG7, TUBB2A, ATF3, MX2, KYNU, THBS2, AQP3, TGFBI, HERC6, PSMB9, INHBA,
PUF60, IFI6, KRT7, CDH1, CRIP1, IFI44L, SAT1, VNN1, ALDH5A1, ISG20, LY6E, MUC5B, ISG15, ECM1, TFF1, CDKN1A, MMP11, HMGA1, SLC7A5, RGS10, TNFAIP2, S100P, COL11A1, SIK1, CYBA,
TAPBP, CCK, ELF3, GPX1, FN1, WNT5A, SCGB2A1, NPIPB3, BAG3, FXYD3, RAB25, PSCA, SPINT2, MUC5AC, VEGFA, ID3, RAB11FIP1, CHST15, ADGRG6, RSAD2, ASS1, FOSB, COPS7A, ERAP2, C3,
APOBEC3G, SNHG32, IFI27, TFPI2, KRT13, SNCA, MLPH, NLRP2, BIRC2, KLF6, GNPTAB, TACSTD2, CXCL13, THBS1, DNAJA1, OAS2, HSPA6, BZW2, PPP1R15A, TAP1, ITM2C, GJA1, DDIT4, EPCAM, CNPY3,
RIPK4, BIRC3, ARNT2, SLC14A1, GABRP, CHAC1, CLDN7, LCN2, MRPS16, KRT5, IFI44, NUDT4, QPCT, KMO, SPON1, TNFRSF10B, ID1, H2AC6, WARS1, YBX3, RRAD, HSPB1, ETFB, ACP5, FGFR3,
DEPP1, H1-10, ADAM28, MYRF, SERPINB6, CEMIP, ALDH2, SERPINF1, IVNS1ABP, IDO1, CAMK2N1, PYCARD, CX3CR1, PLEKHA5, COL10A1, DNAJC15, EIF4EBP1, IFI35, MAL, JUN, S100A14, PSME1, FSCN1, NVL, CA2,
IER3, GABARAPL1, RFNG, ABCG2, NEU1, JCHAIN, HLA-B, GMPR, LGALS9, GSTO1, NQO2, MMP10, UBE2L6, TPM2, KDM5D, EIF1AY, USP18, TRIM22, DNAJC12, PSMB8, CXCL10, OAS1, BIK, HTRA1, RNH1,
SMARCD2, NELL2, IL1RN, FOXG1, NARF, BPHL, HAL, OAS3, PTGES, RNF125, TAPBPL, RTP4, ERP29, HEY1, HLA-F, ATOX1, NSFL1C, IL6R, CCNB1, SH3TC1, COL7A1, IFIT1, EZR, MME, AVPI1,
LCK, KRT81, PLAU, TSC22D1, THY1, CST1, TPI1, NPTXR, KRT15, DKK3, GTF2H3, PTPN1, DAXX, VCAM1, MRPL18, HLA-C, VAMP8, SLC2A1, SCO2, GNLY, FERMT1, APOL1, TBCC, ODC1, MRPS18B,
VDAC1, LMCD1, CPS1, TOR3A, TUFT1, TRIAP1, HSP90B2P, U2AF1, CEBPB, ARPP21, EYA2, SHC1, CTSB, SERINC5, MICB, DDX60, ZGPAT, GSTZ1, LAD1, SPHK1, CTSK, PQBP1, SPARC, HLA-DQA1, LY75

Set: ATF7
activating transcription factor 7.  (NCBI Entrez Gene Database, 11016)
Link: https://ncbi.nlm.nih.gov/gene/11016
